Organism: Mus musculus (genes given as human orthologs)
Source: ChEA3 benchmark signatures
Content: genes that go up after a single transcription factor is knocked out, knocked down or overexpressed (GEO study)

Genes (258):
KHK, SERPING1, HYI, CDO1, PSAP, GADD45G, KHSRP, AGXT, NFKBIA, RPL9, AGMAT, ABCB11, GYS2, PIGQ, GLS2, SULT1C2, CHCHD2, ASGR2, APOC2, SUCLG1, ST3GAL5, PROC, AGT, COX17, MAOB,
MT1A, NDUFB4, KYAT3, COX5A, HRG, EEF1A1, NDUFA5, INMT, COX6A1, TMBIM6, ATP5PD, ANG, JUND, SLC38A3, UQCRH, MRPL51, ADSS1, HAMP, FTCD, AHCY, ECI2, NRN1, PLPP3, HPX, GSTT2,
SCAP, NDUFA9, PRXL2A, ACAA2, SARDH, ATP5PF, ASPG, RPL7A, ZNF496, SERPINA6, MBL2, RARRES2, NDUFB6, ATP5MC2, NDUFB8, BCKDHA, NDUFB7, PCK1, SDHC, ECHDC3, DBP, DGAT2, PTMS, ALDH2, UPP2,
DDT, ITIH4, F7, HAL, COX5B, H2AZ2, B2M, NDUFB10, NUDT19, GRN, ECHS1, SIRT3, SLC10A1, CXCL12, UBB, ETFA, JKAMP, HSPD1, IL5, MRPL45, UQCR10, GNMT, UQCRFS1, MACROD1, LSR,
RGS16, IDH3B, MKNK2, MORF4L1, CNPPD1, PRXL2B, ACOT13, RNASE4, AFM, COX7A1, MTARC2, SDS, SERPINF2, ACADVL, NDUFB9, ATP5MC1, CHCHD10, RPL8, PXMP2, COX4I1, VKORC1, RDH5, COL18A1, ETFB, PCYT2,
FADS2, CISD1, ECH1, SOD2, SDHB, ITIH3, CFB, TM4SF4, FMO3, ZFPM1, VDAC1, HS6ST1, SQOR, MRPL12, ATP5F1C, SLC25A5, NDUFA7, COX8A, ALDH1L1, APOH, NDUFC2, GPX1, RPS2, AQP1, F2,
FTH1, ALB, ATP5F1B, DHRS7, AMBP, CTSL, ELOVL5, BDH1, PSMB8, TFAM, PAH, TMSB4X, CMTM8, MFSD2A, ATP5PO, GALK1, ITM2B, FBP1, MAT1A, HPD, CYC1, ACO2, GALT, ATP5PB, HSD17B6,
FMO5, PSMB10, PRODH2, HERPUD1, IGFBP2, SULT1D1P, FGG, KNG1, MST1, AHSG, ALDOA, H1-10, FASN, BRI3, KLF2, PABPC1, CTSB, CD5L, ASGR1, UQCRC1, PGM2, MIF, ERRFI1, CLTA, TAT,
PAOX, ATP5F1D, SAA2, PSMB4, TMEM50A, IFITM3, NADK, SLC27A5, MT2A, UBC, UOX, POR, SREBF1, APOF, F10, IGFBP1, GAMT, GABARAPL1, PSME1, ATP5F1A, SAA1, NDUFB11, SERPINC1, UQCR11, BPHL,
FAH, SC5D, GCAT, NDUFS7, PECR, PPP1R3G, UBA52, HPN, FGA, ANGPTL3, GLRX5, QDPR, UROC1, RSRP1, HEBP1, TMEM53, CYP2E1, HP, ADH1A, PHB2, GCKR, VTN, NDRG2, CLU, ALDOB,
SULT1A1, GPT, PRODH, PEMT, HGFAC, LARS2, DDIT4, ASS1

Experiment: NFE2L2 KO MOUSE GSE35124 CREEDSID GENE 2151 UP
